Modules of co-essential genes from genome-wide CRISPR screens of cancer cell lines (Wainberg and others, 2021)
Organism: Homo sapiens
Each line gives the genes, then the name.

CNOT6L, CNOT7, FEM1B, PLA2G7, TEAD4, VTCN1 -> Module 680 (enriched for gene silencing by RNA)
ACAN, ADAMTS17, ANPEP, AP3S2, ARPIN, CERS3, CPEB1, FAM169B, FSD2, GDPGP1, H2AFV, HAPLN3, HDDC3, HOMER2, IDH2, IGF1R, ISG20, KIF7, LRRC28, LRRK1, LYSMD4, MCTP2, MEF2A, MFGE8, NR2F2, PEX11A, PGPEP1L, PLIN1, RGMA, RHCG, SEMA4B, SLCO3A1, ST8SIA2, SV2B, TTC23, VIMP, ZNF774 -> Module 681
CNPY1, ERBB4, HIGD1B, HSDL1, NREP, PDZRN3, TYRP1, VLDLR, WFIKKN1 -> Module 682
BCL6, CNST, ST6GAL1, ZBTB11, ZNF670 -> Module 683 (enriched for protein import into nucleus, translocation)
CNTF, HIST1H2AL, OR5B17, TFAP2A, ZFP91 -> Module 684 (enriched for proximal promoter sequence-specific DNA binding)
C5orf15, CHGA, CHSY3, CNTN4, IL3, LEAP2, PCBD2, PCDHA1, PCDHA5, PCDHGA3, SLC22A5 -> Module 685 (enriched for antimicrobial humoral response)
ACSF3, CA11, CNTN6, ECE1, OXTR, PCOLCE2, PLD1, ZNF677 -> Module 686 (enriched for peptide hormone binding)
CDK8, COBL, HMG20A, KDM2B, MLLT10, PCGF1, PHF14, TCF20 -> Module 687 (enriched for PcG protein complex)
CD14, COBLL1, EIF5A, PXDC1, RBKS, TRIM54 -> Module 688 (enriched for actin monomer binding)
COL15A1, DAGLA, IFNK, KRT6A, RAB24, TMOD1 -> Module 689 (enriched for positive regulation of peptidyl-serine phosphorylation of STAT protein)
COL1A1, EIF2AK3, PRKCQ, SH2B3, SIRT4 -> Module 690 (enriched for positive regulation of protein localization to nucleus)
COL1A2, KCNJ4, KIAA1324, SLC8A1, UBE3A, ZER1 -> Module 691 (enriched for response to immobilization stress)
ABCA3, C16orf89, COL20A1, ETV5, GLIS2, KRBOX1 -> Module 692 (enriched for negative regulation of smoothened signaling pathway)
BRAF, DUSP4, IGSF11, MAFF, MAP2K1, MAPK1, MITF, NFATC2, PEA15, SOX10, SOX9, TBX2, ZEB2 -> Module 693 (enriched for ERK1 and ERK2 cascade)
BBS7, C4orf22, COL25A1, ETNPPL, FABP2, GRID2, HSPA4L, INPP4B, MGAT4D, MYOZ2, NDST4, ZGRF1 -> Module 694
C16orf45, COL4A2, FAM107A, GPRC5B, LYRM1, NPHS1, SCNN1B, TTC16, WNT6 -> Module 695 (enriched for excretion)
COL4A3, GINM1, GRHL1, PANK3, TANC1, TNFAIP8, ZBTB40 -> Module 696
ADPRHL2, AGO1, AGO3, AGO4, ATPIF1, AZIN2, BSDC1, C1orf228, CCDC28B, COL8A2, DCDC2B, ERMAP, EXTL1, FAAH, FABP3, FAM167B, FAM229A, FAM76A, FGR, FNDC5, GJA4, GJB3, GJB4, GJB5, HPCA, IQCC, KDF1, KIAA0319L, KNCN, LAPTM5, LCK, MARCKSL1, MPL, NKAIN1, PCSK9, PEF1, PTCH2, PTPRU, S100PBP, SESN2, SLFNL1, TEKT2, TMEM234, TMEM39B, TSSK3, TXLNA, ZBTB8A, ZMYM1, ZNF362, ZNF684, ZSCAN20 -> Module 697 (enriched for miRNA binding)
ABCB6, ACADL, ADAM23, ASIC4, CHRND, CPO, CRYGA, CRYGB, CTDSP1, CXCR2, ERBB4, FAM134A, FBXO36, GPBAR1, LANCL1, MARCH4, MOGAT1, MREG, OBSL1, PECR, PNKD, PTH2R, SLC11A1, TMBIM1, TMEM237, TNP1, TRAK2, VIL1 -> Module 698 (enriched for structural constituent of eye lens)
COLQ, IL33, LIN28A, PLXNA2, TEKT2, TNR, TRIM62 -> Module 699
ARCN1, CHEK1, COPA, COPB1, COPB2, COPZ1, EIF2S1, EIF4A3, ETF1, HNRNPK, ISY1, NEDD1, NHP2L1, NUTF2, PHF5A, POLR2A, POLR2E, PSMA1, PSMA2, PSMA3, PSMA5, PSMA6, PSMB3, PSMC1, PSMD14, PSMD7, RAN, RPL17, RPL37, RRM1, SARS, SF3A1, SMU1, SNRNP200, SNRPA1, SNRPB, SNRPD1, SNRPF, UBL5, VCP, XAB2, ZNF830 -> Module 700 (enriched for proteasome core complex)
C6orf136, COQ10B, ECHS1, GFI1, JAK3, LDLR, LDLRAP1, MCEMP1, MYB, PLAGL2, PYCR2, REEP4, SMARCD2, SPI1 -> Module 701 (enriched for low-density lipoprotein particle clearance)
ATXN7L3, CXXC1, DPY30, ENY2, RBBP5, RNF20, RNF40, SETD1B, WAC -> Module 702 (enriched for histone methyltransferase complex)
CORT, DPYD, KIAA1919, S1PR1, SLC27A3, TESK2, TSPAN1 -> Module 703 (enriched for G-protein coupled receptor binding)
COTL1, MOBP, NFATC3, SEMA6D, SLC44A1, TMEM50A -> Module 704 (enriched for negative regulation of axon extension involved in axon guidance)
C4orf19, CARKD, COX7B2, DCUN1D2, MYO16, STK39, UCHL3 -> Module 705
ABCG4, COX8C, DSCAML1, IGSF9B, PRIMA1, SOCS6, UPK2, VSIG2, ZNF202 -> Module 706
ACTRT3, ARHGEF26, BCHE, C3orf80, CLDN11, CLRN1, CP, EFCAB12, ERICH6, GPR149, GPR160, GPR171, IGSF10, LRRC31, MFSD1, MLF1, PAQR9, PFN2, PHC3, PLSCR1, PLSCR2, PLSCR4, PPM1L, SAMD7, SCHIP1, SELT, SERPINI1, SERPINI2, SI, SLC7A14, VEPH1 -> Module 707
A4GNT, CPA3, IQCB1, OR6C65, PDE2A, TFDP2, TMCC2, TRPC1 -> Module 708 (enriched for calcium channel activity)
AGBL3, ARF5, ASZ1, ATP6V0A4, CCDC136, CLDN15, CNTNAP2, CPA1, CPA4, CPA5, CPED1, CTAGE4, FAM71F2, FBXO24, FLNC, GRM8, IFRD1, IFT22, IMMP2L, IRF5, KCND2, LAMB1, METTL2B, MOGAT3, PAX4, PODXL, PRRT4, PRSS37, PVRIG, RNF148, SLC26A5, THAP5, TSGA13, WEE2, WNT2 -> Module 709 (enriched for metallocarboxypeptidase activity)
BDH1, CPEB2, EBF1, MB21D2, NRN1, QDPR, SLC51A, USP13 -> Module 710
ADH6, CD3G, CPN1, DEFA4, MGP -> Module 711 (enriched for antibacterial humoral response)
ABCB6, ACADL, ASIC4, CPO, CPS1, CRYGA, CRYGB, CRYGC, CRYGD, CTLA4, CXCR2, FAM134A, FBXO36, LANCL1, MARCH4, MOGAT1, MREG, PECR, PNKD, SLC11A1, SPAG16, TMBIM1, TMEM237, TNP1, TRAK2, VIL1 -> Module 712 (enriched for structural constituent of eye lens)
CPSF1, CPSF3, CPSF4, CSTF1, CSTF3, MED4, PAPOLA, PCF11, RBBP6, SYMPK, UBE3D, WDR33 -> Module 713 (enriched for mRNA polyadenylation)
ABCB5, ABHD14A, ANGPT4, CPXM1, DERA, HABP4, HSPA12B -> Module 714
AVPR1B, C9orf89, CPXM2, GPR123, SLC41A1, TCERG1L, TRIP4 -> Module 715
BMP6, CPZ, DLX2, GALNT16, HOXD11, ITGA4, TMEM169 -> Module 716 (enriched for cartilage development)
APOBEC4, CRB2, HIGD1C, ITGA7, KERA, TMEM117, TMEM171, WIF1, ZNF560 -> Module 717
CRBN, PPM1H, RBMS1, SERTM1, SLC16A4 -> Module 718 (enriched for symporter activity)
C4orf19, COX7B2, CREB1, CTDSP1, SMPDL3A, STK39 -> Module 719 (enriched for nuclear euchromatin)
